Set: dichlorophen
Species: Homo sapiens
Database: Harmonizome dataset LINCS L1000 CMAP Chemical Perturbation Consensus Signatures
Set type: small molecule perturbation
Association: gene-small molecule associations by differential expression of gene following small molecule perturbation
Measurement: gene expression by L1000 assay

Increased expression (284):
TRMT61A, FEZ1, ATG3, PSORS1C2, ASCC3, SLC6A13, IL1B, GPR176, TACO1, BYSL, C10orf95, EWSR1, ADGRE3, CTNNA3, IL37, HOXA3, LHX3, DNAAF8, MRM1, BOK, ALG5, KCNS1, TNS4, GDF2, DKK4,
SNRNP40, ST7L, MRTO4, LILRA1, LENEP, KPLCE, LST1, CX3CR1, PAFAH1B2, C12orf43, EXOSC5, PHLDA3, ALOXE3, PRKCG, NOP16, FUT1, LARS1, PRRG3, FGF22, GRPEL1, AEN, ARFRP1, KCMF1, TTC27, GJC1,
ZNF8, DECR2, DAB1, LMX1B, PDGFA, NOP14, RSPH6A, UTP20, CLDN11, OXCT2, GJD2, U2AF1, GFRA3, NHLH1, GPR3, PRDM11, TUBB1, DOLPP1, SLAMF7, LRRC3, EIF3J, PLA2G2E, CA6, RRS1, GAS8-AS1,
GRAP, CCDC57, ZNF550, SOCS7, MYBBP1A, CBX2, NOS1, OPA3, DNAJC2, FKBP11, GRK1, NFKB2, REXO4, EIF2B2, GRWD1, THG1L, CXCR2, HTR7, OR1F2P, NLE1, DEFB4A, ERF, SCNN1D, GTF3C4, IKZF4,
FASTKD4, TAF6L, AIMP2, HNRNPD, OR1A1, ACTL7A, CTBP2, CHRNB3, TIMCC, KLF1, PILRA, IBA57, FGF21, SIGLEC5, AVEN, PFAS, UTS2, ANO2, CDC42EP1, ATIC, TSR1, GLYAT, PRAMEF11, DTYMK, TWNK,
MRPL24, HOXC13, TCF3, WDR43, PUM3, ITGA2B, B9D1, COA7, GADD45A, URB2, KPNB1, QRICH1, TGFBI, FCN1, UFM1, UMPS, GML, PPBP, ETV4, CHRM5, LTBR, AJAP1, AVP, GPR50, IL18BP,
MATN3, UGGT2, C6orf15, FGF6, TSPY1, POLR3C, MCTP1, TH, MRPL28, SPANXD, RDH8, WDR4, MYO19, PCDHB13, ADAMTS13, LILRB1, RAP1B, TIMM50, EXOSC2, CCT2, DKK1, MOCS3, CACNA2D3, TIMM22, HOXD9,
PSMD7, GHSR, PRND, PRPF19, DPM2, OSBPL10, PSMC3, IVL, NFKB1, BORA, SUPT20H, NAT10, CD200, DNAJB12, IL5RA, EHD4, TTPAL, PCDHB6, MPIG6B, VPS37C, CLDN1, RABEPK, CNTN2, IL17B, SAMHD1,
C22orf31, PRMT5, BCL2L10, SLC35F2, FNDC8, RASSF8, HEY2, TNP1, IL12B, STK4, SAMD4B, RHO, FARS2, OR2H1, RELB, WDR3, HYAL4, GP9, EPHX3, FAM174C, PDCD11, TIMM23, TNN, RNF126P1, MRM3,
TBL2, EBI3, HEYL, TDRKH, GART, DYNC1LI1, GPALPP1, RPL7, USP5, HAAO, ANKRD2, EPHA7, EPPK1, NECTIN1, ZNF140, WBP4, RCC1, MYC, TCF7L2, ZBTB7C, TOE1, LILRA3, NHP2, PRMT1, SLC39A1,
GATA1, KLK14, USP32, EMX1, CALY, SLC24A2, PRDM14, RAB32, LRIT1, NPPA, ABHD8, SLC6A14, ALKBH4, CDSN, PF4, ZNF391, DDX10, DNAJB5, ZNF544, NOL6, RFC3, NYX, CDX4, BTN2A3P, CRYBB2,
LY6G6C, KCNG2, SYNGR4, FOXL1, GLRA2, ENOSF1, APOL5, GDF5, PNO1

Decreased expression (172):
SSPN, LBH, CIB1, IGFBP5, SELENOP, GSDMB, MGST3, STIM1, GRAMD4, TSPO, IDH1, ATP6AP2, RAB33A, APPL1, PSD3, C1QB, MAGED1, GSTM4, C1QA, SOCS1, CLN3, PDHA1, RAP1GAP, COL6A1, RGS16,
ACSF2, APOE, SCPEP1, CUL4B, HMGCR, SH2D1A, PHYH, CPT1A, CABIN1, CPNE3, MBD4, COL4A3, MAOA, PLA2G15, ANKRD49, MED23, COL1A1, ENPP4, PTPN1, FCGBP, SLC16A10, SLCO2B1, ASF1A, PGK1, ITGAV,
RSBN1, PHKA1, CIITA, PTK2B, NHERF1, THRA, PIKFYVE, SDCBP, ACAP1, CLCA1, CALCOCO2, TPST2, BCR, BLTP1, CYTH1, GPNMB, ZNF862, SNTB2, GOLGA2P5, BNIP3L, NTRK2, PRDM2, MGP, CRYZ, DIP2C,
IQGAP2, HNRNPH2, MAGEH1, JAG1, MEP1B, C2CD2L, LGALS3, ZNF248, NDRG1, COL1A2, CEACAM7, LUM, MPC2, LRRC31, DLG3, ITPR1, STX7, GORASP1, ZNF107, RALA, TSPAN7, DPY19L2P2, VSIG4, SCML2, ZSWIM8,
GLUL, CCL13, DEPP1, LAIR1, CALCOCO1, C14orf132, SHANK2, ATP10D, BEX4, MS4A4A, UBE2L6, ZCCHC2, RALGPS1, ATP6V0E2, VLDLR, MAGI2, TCN2, PYHIN1, IGBP1, PLP2, PCNX4, ANKMY2, PHKA2, MAN1C1, SYT11,
GGA2, WDR19, LGMN, KLHL3, SULT1A2, TOP2B, SLC22A5, PGRMC1, MED14, HS3ST1, WSB1, HGSNAT, MPC1, CTSZ, USP9X, UNC13B, SEPTIN6, NARF, LDLRAD4, MSR1, TST, MAN1A1, PRP4K, COX11, AHCYL1,
SH3BGRL, SNX2, SDC2, RALGDS, MATCAP2, SAP30, LOC155060, ITM2A, FOXO4, SAMM50, GALNT7, BDH1, ACO1, TMSB15A, ECI2, AHCYL2, CD28, HADHB, KAZN, DSP, FOLR2, ABCB7
